ACACB
Homo sapiens, Harmonizome dataset CM4AI KOLF21J CRISPRi Gene Perturbation Atlas

acetyl-CoA carboxylase beta. Acetyl-CoA carboxylase (ACC) is a complex multifunctional enzyme system. ACC is a biotin-containing enzyme which catalyzes the carboxylation of acetyl-CoA to malonyl-CoA, the rate-limiting step in fatty acid synthesis. ACC-beta is thought to control fatty acid oxidation by means of the ability of malonyl-CoA to inhibit carnitine-palmitoyl-CoA transferase I, the rate-limiting step in fatty acid uptake and oxidation by mitochondria. ACC-beta may be involved in the regulation of fatty acid oxidation, rather than fatty acid biosynthesis. There is evidence for the presence of two ACC-beta isoforms. [provided by RefSeq, Jul 2008] (NCBI Entrez Gene Database, 32)

Set type: gene perturbation
Association: gene-gene perturbation associations by differential expression of gene A following perturbation of gene B
Measurement: gene expression by RNA-seq

Increased expression (221):
CD96, PEAR1, ADTRP, SIGLEC7, XCL1, NFAM1, GIMAP5, CA1, STRA8, CXCL1, TBX15, HES7, MUC6, MYO7B, DNAJC5G, USP26, SACK1A, XAF1, SLC16A11, NANOS3, HCRTR1, NXPH4, BSX, PTGER4, CAPS,
UBE2NL, MAS1, THEMIS, FAM161B, ACRBP, PCDHGA12, VENTX, SMCO1, ATOH7, ATOH1, NT5E, TDRD9, TMEM71, LCN15, GLRA3, KCNE4, CD68, DPPA3, NUDT18, GNRHR, HRG, CD6, THSD8, MCHR1, PNLIPRP3,
TCERG1L, RSPH4A, OR52K2, BDKRB2, BDKRB1, GC, IMPG1, HBG1, CCDC9B, CFAP65, TNS1-AS1, H4C15, C20orf204, CCDC197, DUSP29, MPIG6B, CLXN, ANKRD40CL, DEPP1, IMPG2, TBX10, IL31RA, IRF5, CLDN9, ACTL10,
OR2A7, P2RY2, PDILT, MS4A6E, NDRG1, CATSPER3, PTP4A1, OR11A1, LTK, ZNF683, ROPN1, ARMC12, GSC, SPDYC, INSRR, AWAT1, IL5, RNF17, SMIM22, PKDREJ, SERINC4, FAM209A, C22orf42, C2CD4B, ANKFN1,
MUC13, PCDH12, KAZALD1, MKRN3, KLF2, CLEC7A, CABP7, FNDC1, GRIN1, EFCAB3, KCNS1, CRYBB2, QNG1, SSC5D, CATIP, CCNI2, MYLK4, KLHDC1, PLA2G2C, FAM151A, CXorf58, SFTA2, CCDC177, LHX2, CTSF,
GPR62, KLK4, KLK2, CHRNA1, OR56A3, CHST5, VAV1, DLX3, INSM1, ART1, TWIST1, POTEI, FUT6, TTC36, GCM2, TMEM86A, PRAP1, TYR, AMDHD1, GPRC5D, TMEM215, CEACAM21, POPDC2, LPO, KIF12,
CD3D, CARNS1, NUTM2G, NEUROD2, KIF21B, C3orf49, ZNF214, VILL, PNPLA5, ZSCAN22, CA9, POLN, TMSB15B, RBBP5, TMCC1, SMN2, MX2, ZXDC, MIS18BP1, ZNF266, FZD7, NPC1, VASH1, PPP2R3B, ANKRD9,
PML, LPAR4, TTC29, FERMT3, CRTC2, FRMD8, ABCB5, ZNF284, MINAR1, SLC12A1, SLC17A6, CCNP, LRRC26, IGF1, SYCE3, TAPT1, FAM229A, ATP5MGL, SPNS2, SCIMP, ZNF770, MYH3, DAZAP2, D2HGDH, TTC9,
CTH, COLEC11, TRABD2B, SSR2, PANK2, FUT8, ATP8B4, ACHE, MKX, KLRD1, TBCD, ADAP2, PLA2G7, COL6A2, KRIT1, SP2, TYRO3, TMEM54, CD109, OSCAR, TSC22D1

Decreased expression (115):
- UFSP1 (UFM1 specific peptidase 1)
- OTOGL (otogelin like)
- MYL7 (myosin light chain 7)
- ATG4A (autophagy related 4A cysteine peptidase)
- SCN2A (sodium voltage-gated channel alpha subunit 2)
- LSMEM2 (leucine rich single-pass membrane protein 2)
- ZNF862 (zinc finger protein 862)
- FZD5 (frizzled class receptor 5)
- C9orf40 (chromosome 9 open reading frame 40)
- LRMDA (leucine rich melanocyte differentiation associated)
- CYP2C8 (cytochrome P450 family 2 subfamily C member 8)
- LRP2 (LDL receptor related protein 2)
- ASCL2 (achaete-scute family bHLH transcription factor 2)
- CHD5 (chromodomain helicase DNA binding protein 5)
- SIM1 (SIM bHLH transcription factor 1)
- YIPF7 (Yip1 domain family member 7)
- KCNH4 (potassium voltage-gated channel subfamily H member 4)
- PROB1 (proline rich basic protein 1)
- CAMK1G (calcium/calmodulin dependent protein kinase IG)
- CYP3A43 (cytochrome P450 family 3 subfamily A member 43)
- GPR78 (G protein-coupled receptor 78)
- ABI3BP (ABI family member 3 binding protein)
- NOTUM (notum, palmitoleoyl-protein carboxylesterase)
- CSAG3 (CSAG family member 3)
- ARHGAP15 (Rho GTPase activating protein 15)
- TFF3 (trefoil factor 3)
- ZAN (zonadhesin)
- LOC124906010 (uncharacterized LOC124906010)
- GPR75 (G protein-coupled receptor 75)
- JOSD2 (Josephin domain containing 2)
- ADRB2 (adrenoceptor beta 2)
- OSGIN1 (oxidative stress induced growth inhibitor 1)
- C8orf48 (chromosome 8 open reading frame 48)
- FAM228A (family with sequence similarity 228 member A)
- GPR12 (G protein-coupled receptor 12)
- VARS2 (valyl-tRNA synthetase 2, mitochondrial)
- PPP1R14C (protein phosphatase 1 regulatory inhibitor subunit 14C)
- SPEF2 (sperm flagellar and cilia associated 2)
- SMIM17 (small integral membrane protein 17)
- C2CD4D (C2 calcium dependent domain containing 4D)
- RNF112 (ring finger protein 112)
- BAIAP3 (BAI1 associated protein 3)
- RIBC1 (RIB43A domain with coiled-coils 1)
- BHLHA15 (basic helix-loop-helix family member a15)
- GPRC6A (G protein-coupled receptor class C group 6 member A)
- APOM (apolipoprotein M)
- LDLRAD2 (low density lipoprotein receptor class A domain containing 2)
- KLK8 (kallikrein related peptidase 8)
- LMCD1 (LIM and cysteine rich domains 1)
- TOR4A (torsin family 4 member A)
- HACD4 (3-hydroxyacyl-CoA dehydratase 4)
- PFKM (phosphofructokinase, muscle)
- AHRR (aryl hydrocarbon receptor repressor)
- GLRA1 (glycine receptor alpha 1)
- GNB4 (G protein subunit beta 4)
- GARNL3 (GTPase activating Rap/RanGAP domain like 3)
- ZNF385D (zinc finger protein 385D)
- GDF5 (growth differentiation factor 5)
- PLEKHM1 (pleckstrin homology and RUN domain containing M1)
- HSPD1 (heat shock protein family D (Hsp60) member 1)
- STK40 (serine/threonine kinase 40)
- PANX1 (pannexin 1)
- PSAT1 (phosphoserine aminotransferase 1)
- SAMD10 (sterile alpha motif domain containing 10)
- NSD1 (nuclear receptor binding SET domain protein 1)
- PJA2 (praja ring finger ubiquitin ligase 2)
- RBBP7 (RB binding protein 7, chromatin remodeling factor)
- NSUN2 (NOP2/Sun RNA methyltransferase 2)
- HNRNPH3 (heterogeneous nuclear ribonucleoprotein H3)
- UBTD2 (ubiquitin domain containing 2)
- CXXC4 (CXXC finger protein 4)
- AR (androgen receptor)
- ADO (2-aminoethanethiol dioxygenase)
- CCDC47 (coiled-coil domain containing 47)
- CYP4X1 (cytochrome P450 family 4 subfamily X member 1)
- TESK1 (testis associated actin remodelling kinase 1)
- PFDN4 (prefoldin subunit 4)
- TUFM (Tu translation elongation factor, mitochondrial)
- BLTP2 (bridge-like lipid transfer protein family member 2)
- SELENOT (selenoprotein T)
- NASP (nuclear autoantigenic sperm protein)
- ACBD3 (acyl-CoA binding domain containing 3)
- MAGEA4 (MAGE family member A4)
- TYK2 (tyrosine kinase 2)
- H2AX (H2A.X variant histone)
- MCC (MCC regulator of Wnt signaling pathway)
- NEURL1 (neuralized E3 ubiquitin protein ligase 1)
- KLHDC8B (kelch domain containing 8B)
- ZNF780B (zinc finger protein 780B)
- FBXO6 (F-box protein 6)
- ELK4 (ETS transcription factor ELK4)
- TXNRD3 (thioredoxin reductase 3)
- TM7SF2 (transmembrane 7 superfamily member 2)
- TRIM21 (tripartite motif containing 21)
- GLI3 (GLI family zinc finger 3)
- ZNF253 (zinc finger protein 253)
- FTSJ1 (FtsJ RNA 2'-O-methyltransferase 1)
- SLC4A10 (solute carrier family 4 member 10)
- GP1BA (glycoprotein Ib platelet subunit alpha)
- ETNPPL (ethanolamine-phosphate phospho-lyase)
- POLR1D (RNA polymerase I and III subunit D)
- CSRNP1 (cysteine and serine rich nuclear protein 1)
- ATAD5 (ATPase family AAA domain containing 5)
- DHX35 (DEAH-box helicase 35)
- CRIPTO (cripto, EGF-CFC family member)
- SNCB (synuclein beta)
- TIMM23 (translocase of inner mitochondrial membrane 23)
- OSBP2 (oxysterol binding protein 2)
- PPP2R2B (protein phosphatase 2 regulatory subunit Bbeta)
- SERF1B (small EDRK-rich factor 1B)
- PDE1C (phosphodiesterase 1C)
- XRCC5 (X-ray repair cross complementing 5)
- WDR44 (WD repeat domain 44)
- PIK3R3 (phosphoinositide-3-kinase regulatory subunit 3)
- PMEPA1 (prostate transmembrane protein, androgen induced 1)
